Organism: Homo sapiens
Source: Enrichr library LINCS L1000 Chem Pert
Set type: genes differentially expressed after treatment with a drug or compound
Resource: https://clue.io/

Up-regulated or higher (107):
AASS, ABCD3, ACAA2, ACO2, ADCK2, ADH5, AKAP8L, ANK1, ANXA2P2, AOX1, AP2S1, ARHGAP19, B9D2, BCR, BIN3, CALU, CAPN10, CBLL1, CCL25, CCNB2, CCND2, CCR3, CEP104, CEP76, CNMD,
COL1A1, COMMD8, COPZ1, CPD, DICER1, DNASE1L2, DTL, DTX2, EDA, EI24, FGFR4, FN1, HIGD1B, HOMER2, HS3ST3A1, HSP90B1, HSPA1L, HSPH1, IDUA, IER3IP1, IFNGR1, IGHM, IL17RC, INVS, IQCC,
JPT2, KAZALD1, KCND2, KCNQ2, KDM4B, KDM4C, KIRREL1, KLHL26, L1CAM, LAMB4, LAP3, LILRB3, LIMCH1, LOXL1, MEAK7, MELK, NEMP1, NOX4, NPAS1, NPEPL1, NPHP4, NR0B1, NR0B2, NR4A2, NR4A3,
NREP, NSDHL, NTRK2, OPRM1, OR10J1, PIH1D1, PKLR, PPFIBP2, PPP1R13L, PRR14, PTK2B, PTMA, PTPN22, REEP4, REG1CP, RNF34, RPA1, RPAP1, SIGLEC8, SMC1A, ST8SIA3, TADA3, TAF1A, TAFAZZIN, TBC1D1,
TCP10L, TJAP1, TLL2, UBQLN2, WFDC8, WWOX, XYLB

Down-regulated or lower (87):
BBS7, EVA1B, ARHGAP26, RAB11FIP2, HDAC6, OXCT1, KRT31, FAM53B, BTC, FYN, ARID1A, DCK, ABCA6, ASMT, BMP15, AGBL2, ALDH7A1, CHMP6, PIK3R4, CAPNS1, ARHGAP25, DPYSL4, ESRRA, EED, CCR1,
CA4, TMEM161A, PSMD10, GM2A, ISL1, BUB1, AP3S2, FAM135A, SHTN1, CRB1, CNTNAP1, CHPF2, PTPN12, ALB, CPNE3, RPS6KA1, CARMIL1, PDPK1, HLA-DMA, ACTG1, ARHGAP35, C2, ICAM3, FRMD8, STAT5B,
TGFB1, ABCG1, AQP1, PLXND1, CD55, DOT1L, GABRA4, CACNB1, ETV6, FAM149B1, ICE1, TMCO1, ATP5PD, ATOSB, ADAMTS8, GCNT3, DPF2, CRYZ, ELF4, FAM114A2, CMPK1, GNAS, ARPP19, CYP21A2, DR1,
C6orf62, CAPRIN1, KIR3DX1, CHTOP, C1orf50, APEH, CEP135, IGFBP1, ASAP3, LPGAT1, ABRAXAS2, ATXN7L1

Gene list: CPC010 HEPG2 6H-BRD-A18411371-10.0
